Gene set: KCNIP3 KO MOUSE GSE16874 CREEDSID GENE 1030
Species: Mus musculus
Database: Enrichr library TF Perturbations Followed by Expression
Study: GSE16874
Set type: genes differentially expressed after knockdown, knockout, mutation or overexpression of the named gene
Resource: http://www.ncbi.nlm.nih.gov/geo/

Up-regulated or higher (301):
Comt, Gypa, Ccl5, Glrx, G0s2, Nr1i3, Rap1gap2, Ahsp, Pik3r4, Ccr3, Nxpe4, Phf10, Tnfrsf1a, Il1r2, Ptpro, Clec7a, Isg20, Tmem51, Prg2, Ctbp2, Pygl, Tgfbi, Alox5ap, F5, Elane,
Cxcl2, Hmox1, Ndel1, S100a8, Prg3, S100a6, Gpr35, Gda, Cxcl9, Adgrg5, Mcub, Mertk, Mpo, Ms4a3, Fndc3b, Msrb1, Emb, Ackr3, Adamdec1, Clec4e, Prnp, Zc3h12c, Dmxl2, S100a9, Mcemp1,
Pycr2, Slamf9, Spta1, Hnrnpll, Ebi3, Cln8, Nkg7, Tgm2, Pld4, Vcam1, Tmco1, Xbp1, Ltf, Tal1, Ctsd, Gzma, Ackr2, Fn1, Pla2g7, Apoc2, Plbd1, Niban1, Slc2a9, Rundc3b, Gpr34,
Mefv, Hmbs, Nxpe2, Krt80, Itgam, Kel, Klrk1, Tnfrsf14, Rnd3, Parp12, Ncapg2, Nfam1, Psap, Csf1r, Clec4d, SIGLEC5, Fyb1, Pilra, Frmd4b, Inpp4b, Tfec, Cd300lb, Cd9, Tbc1d8, Gpr132,
Derl3, Pxdc1, Creg1, Klrd1, Rsad2, S100a11, Spic, Fcer1g, Tlcd2, Glipr2, Plscr1, Zc3h4, Fgl2, Hcar2, Atic, Ltk, Fcgr4, Sema4a, Chac1, Sqor, Dynlt2b, Asns, Mmp9, Ctse, Slc4a1,
Anxa3, Cass4, App, Cd68, C3, Ctsb, Alox15, Tyrobp, Rgcc, Lgals1, Slc40a1, Nebl, Cd177, Cyp39a1, Ifi44, Plpp5, Arl6ip5, Clec5a, Myo1f, Tmcc2, Tent5c, Slc45a3, Gstm5, Pim1, Ptpn22,
Axl, Ptgs2, Ddx3y, Itm2c, Cebpd, Snca, Tnfsf13, Eif4a1, Lynx1, Fpr1, Lilrb4a, Hpgd, Slc11a1, Oosp1, Cap1, Plxnd1, Tmem176b, Nedd4, Klf1, Rexo2, Id2, P2ry14, Gata1, Tnfaip2, Smpdl3a,
Ptgr1, Aldh1a1, LILRB1, Lrg1, Acod1, Ccr2, Ugt1a10, Lgals3, Treml4, Mmp8, H2bc4, Tnfrsf17, Hacd4, Pdia4, Ncoa7, Entpd1, Hsp90b1, Hacd1, Il1b, Egr1, Kcnn4, Epx, Lair1, Sash1, Padi4,
Cd163, Cfp, Scarb1, Tbc1d2b, Hebp1, Selenop, Pglyrp1, Mrc1, Nr2f6, Mplkip, Trem1, Il9r, Prkar2b, Tlr2, Ier3, Atxn1, Abca1, Fmnl2, Fpr2, Hemgn, Emilin2, Ctsg, Ifitm1, Tmem176a, Camp,
Nfe2, Hdc, Adam8, C1qa, Hfe, Mpeg1, Lst1, Actn1, Sapcd1, Adgre1, Pnpo, Ifi44l, Cd14, Adss1, Ifitm3, Ckb, Asb2, ADGRE4P, Grn, Cdr2, Il5, Ccr1, F2r, Ldlrad3, Hck,
Smyd2, Crisp1, Anxa1, Ppbp, Cdc42ep2, Tifab, Gsr, Ppfibp2, Vasp, Aif1, Alox5, Lcn2, Zyx, Ly96, Pstpip2, Myef2, Isg15, Itpripl2, Lin7c, Apobr, Itgax, Gfi1b, Ptpn14, Alas2, Higd1c,
Slc38a5, Prtn3, Aqp1, Msh5, Lgals3bp, Sirpa, Ube2c, F13a1, Trim10, Selenon, Rhag, Rab32, S100a4, Evi2a, Ifitm2, Hp, NR1I4, C1qb, Igsf6, Tmem71, Cst3, Selplg, C1qc, Ermap, Bpgm,
Csf3r

Down-regulated or lower (120):
Tmod4, Gcsam, Slc15a2, Ube2t, Tulp4, Nelfa, Ankrd50, Pdzd8, Tlr1, Crisp3, Golt1b, Hycc2, Cbx7, Cxcr4, Cecr2, Rgl1, Trib2, Epha2, Slf1, Jakmip1, Rasd1, Mss51, Rassf6, Ighg3, Rapgef3,
Utp18, Basp1, Gh, Slco4a1, Eif4g3, Slc26a11, Cep290, Ankrd37, Stk25, Thumpd1, Per1, Carns1, Serinc5, Gprc5b, Ppwd1, Gfi1, Pi4kb, Smad1, Neat1, Pianp, Dusp6, Irag2, Tmem68, Ssbp2, Mafk,
Plcxd2, Mthfs, Endou, Gpat3, Afg2b, Itpr1, Nab2, Tut4, Fam98b, Atad2b, Cirbp, Snhg1, Cib1, Fam204a, Spata13, Camk2d, COL6A4P1, Sinhcaf, Snrnp200, St3gal5, Sdc4, Rgs13, Lsm14b, Adrb2, Cdk5rap1,
Cnn3, Pip4k2b, Stk38l, Tex30, Plk2, Map3k8, Ighg1, Ifnar1, Parp1, Chd9, Oard1, Map4k2, Akap12, Ifi211, Ythdc2, Pfn2, Rsrc1, Zfp106, Aldh9a1, Irf2, Slf2, Cpne4, Zbtb11, Gbp7, Actr3b,
Hmbox1, Ifi209, Ets1, Scmh1, Gch1, Pde7a, Mgst2, Dusp4, Mreg, Gad1, Chm, Dmxl1, Crybg3, Saxo6, Alcam, Aicda, Mex3d, Klhl42, Arhgap26, Prr5
